Organism: Homo sapiens
Source: Enrichr library L1000 Kinase and GPCR Perturbations
Set type: genes differentially expressed after knockdown, knockout, mutation or overexpression of the named gene
Resource: https://clue.io/

Up-regulated or higher (300):
ABCA4, ABCC6, ABCD3, ACAD8, ACKR2, ACTA2, ACTL7B, ADAM7, ADCY2, AKAP3, ALB, ALKBH1, AMBP, ANGEL1, ASCC1, ASIC2, ATG14, ATP1A2, ATP5PO, AUP1, B4GALT6, BCAN, BMP10, BRAP, C11orf71,
C1orf21, C1QL1, C1RL, C6orf62, C8B, CACNA1A, CADM4, CADPS, CBX6, CCT6B, CD209, CD33, CD37, CDC42EP1, CDK5R2, CDK5RAP3, CEBPD, CHAT, CHIA, CLCN2, CLCN5, CLINT1, COASY, COPG1, COPS2,
COX11, CPNE6, CREB3, CREB3L2, CRISP1, CRY2, CSTF2T, CUL9, CYP27A1, CYP2C18, DCAF17, DEFB126, DERA, DMXL1, DNAAF1, DNAI2, DNAJC11, DPH5, DUSP2, DYM, DZIP3, EDDM3A, EIF3F, ELAC1, ELP1,
ELSPBP1, EMSY, EPB41L5, EPPIN, ERH, ESRRG, ETV1, FABP2, FARSA, FBL, FBXO41, FCGR2A, FGD1, FLT3, FOXK2, FST, FUT3, GADD45GIP1, GAPDHS, GARS1, GART, GATB, GATM, GCKR, GOLGA1,
GP6, GPR17, GRK4, GSN-AS1, GTF3C5, GYS1, H3C3, HDLBP, HGH1, HK3, HLA-DPB1, HNF4A, HSF2, HSP90AB1, ID2B, IFT38, INPP5B, INSL3, IPO5, IQSEC3, ITPK1, IZUMO4, KCND1, KCNE2, KCNMB2,
KDM4D, KIT, KLHL12, KLHL18, KPLCE, KRT35, LARP4B, LCMT2, LILRA5, LINC03124, LIPA, LOC100287483, LOC100294145, LOC100507164, LOC100508797, LRP1B, LUZP2, LY6G6E, MAFG, MAP1A, MAP1LC3B, MAP2, MATN3, MB, MDM2,
MKRN3, MMACHC, MRPL4, MRPS12, MST1L, MTNR1A, MTR, MUC7, MX2, MYF5, MYH15, MYO10, NAA35, NAALADL1, NAV3, NDUFAF5, NDUFS8, NINJ1, NLGN4X, NMT2, NOP53, NOTCH2, NUDC, NUP160, NUP214,
OCLM, OLAH, OLIG2, OR6A2, OR7A5, OSBP, P2RX2, P2RY1, P4HA1, P4HB, PABPC3, PCNX2, PER3, PEX16, PHKB, PHLPP1, PHLPP2, PIP4K2B, PKNOX2, PLAGL2, PMVK, POFUT2, PPP2R2B, PPP4R3A, PROC,
PRPH2, PRPSAP1, PRX, PTBP1, PYGL, QSER1, RABL3, RANBP17, RAP1A, RBM10, REPS1, RET, RIGI, RNASE2, RNF139, RPL18, RPL21, RPP30, RPRD2, RPS23, RPS3A, RPS6, RRP8, RUSF1, RUVBL1,
RXYLT1, SAP130, SCAMP3, SCARB1, SCRG1, SDC2, SECISBP2L, SERP1, SH3BP4, SIGLEC8, SIK2, SIX2, SLC12A6, SLC2A2, SLC38A3, SLC66A2, SLCO1B1, SLF2, SNHG32, SNIP1, SOX10, SP140, SPAG11B, SPATA31C2, SPHK2,
SPIDR, SPOCK2, SPTBN5, SPTSSA, STAT5A, STAU1, STX11, SUGP1, SYBU, SYNE2, TARS2, TET3, TF, TMA16, TMEM209, TMEM212, TMEM53, TMEM8B, TMT1A, TMX2, TNFSF18, TNNI3K, TOX, TPD52L2, TRIM8,
TRPM3, TSHZ2, TTC33, TYK2, UBE4B, UCN, UFL1, URB1, VPS13D, WNT5A, WSCD2, XPNPEP3, ZBTB20, ZC3H14, ZCCHC14, ZEB2, ZKSCAN5, ZMAT5, ZNF177, ZNF211, ZNF23, ZNF287, ZNF460, ZNF672, ZNF701

Down-regulated or lower (300):
ABCC10, ACKR5, ACOT9, ACTR5, ACVR1B, AHSP, AKT2, ALG12, ALG3, ALK, ANKS1B, AP2A2, APC2, ARHGEF11, ARID3B, ASB7, ATG10, ATP6V1F, AURKC, BAD, BBC3, BCKDK, BCL2, BMAL1, BMP3,
BRCC3, BRD9, BRF1, BTBD2, BTN2A1, C1orf216, C1orf35, C1QTNF1, CACNA1B, CACNA1I, CACTIN, CAMK2B, CANT1, CBL, CCDC85B, CCN2, CD3D, CDKN2A-AS1, CEP131, CFAP74, CHRNG, CLDN17, CLTB, CNGB1, COL8A1,
COX8A, CRYGC, CSNK1G1, CT55, CTSD, CYP2R1, DBH, DCAF16, DCHS2, DCTN5, DGKE, DGKQ, DLG4, DLGAP2, DNAJC3, DOCK5, DPH2, DPP4, DRC4, DSTNP2, DYNC1I2, DYSF, EFR3B, EIF5, ELAVL3,
ELL, ELP6, EMC3, ENG, EPHA3, EPN1, ERO1A, EXOG, FAM131A, FAM66D, FAT1, FCAR, FER1L4, FGF23, FGF3, FOXN3-AS2, FOXP3, FSTL4, FZR1, GATA1, GDNF, GJB3, GLP1R, GLP2R, GP1BB,
GPR45, GPR52, GRK5, GRN, GYS2, H2BC13, H2BC8, H3C6, HERC3, HEXA, HFE, HLA-DOB, HPS1, HSPG2, HTR5A, HUS1, IER3, IGHG1, IGLV6-57, IKZF4, IL18R1, IL2RA, IL36R, INHBA, INPP1,
ITGB5, JAG1, KCNA2, KCNA3, KCNA5, KCNC3, KCNK7, KCTD17, KEL, KIF25, KIFC1, KIR2DL2, KIR2DL5A, KRT19P2, KRT23, KRT37, KRT9, LDLR, LEPROT, LIMS2, LMBR1L, LMX1B, LOC100129648, LOC100506571, LUZP1,
LXN, MAFK, MAN1B1, MAP2K3, MAP2K4, MAP3K3, MAP7D3, MAPK11, MAPKAPK5-AS1, MAS1, MATN1, MATN4, MBD3, MED22, MELTF, MIER2, MIR600HG, MMP16, MPST, MRNIP, MTO1, MUC2, MYBPC3, MYH14, MYL11,
NECTIN1, NFATC2IP, NLRP1, NR2C1, NR2C2, NYX, OCRL, OR5I1, ORC6, OSGEPL1, P2RX1, PARD6B, PAX7, PDCL, PDLIM4, PDLIM5, PFKFB4, PIK3CB, PIN1P1, PKNOX1, PKP3, PLCB4, PLEKHA5, PLIN2, POLR1D,
PPFIA2, PPP1R11, PRAMEF10, PRCP, PRDM16, PRDM5, PRKCG, PSMA6, PSMD2, PSORS1C2, PTDSS2, PTEN, PTPN1, QPCTL, RAB11FIP5, RAB26, RAB33B, RAB40C, RABEP2, RACGAP1, RAD51D, RAD54L2, RBM34, RBMS2, RCE1,
RHOT2, RINT1, RITA1, ROBO4, RPUSD2, RRP9, RTCA, RWDD3, S100A13, SAMD4A, SCAF11, SCAND2P, SCN1B, SEC24A, SEMA4A, SGSM2, SH3BGRL3, SHC3, SIX5, SLC15A1, SLC18A1, SLC19A1, SLC35A3, SLC6A2, SLC6A6,
SLIT3, SNTA1, SPON2, SQSTM1, SSTR1, STARD8, STK38, STMN4, TBX21, TBX4, TEAD3, THBD, TM2D1, TMCC2, TMSB4Y, TNS4, TOX4, TPP1, TPPP, TPSG1, TRBV10-2, TRD, TRIM21, TRIM3, TRIM52,
TSPAN32, TSPY1, TUBA8, ULK4, URGCP, VCX2, VPS35L, WDR13, WDR74, WNT7A, WRAP53, YARS2, YIF1B, ZFYVE21, ZNF174, ZNF207, ZNF224, ZNF235, ZNF263, ZNF358, ZNF37BP, ZNF467, ZNF507, ZNF586, ZSCAN2

Gene set: TAAR1 knockdown 96h HEPG2
